Organism: Mus musculus
Source: Enrichr library RNAseq Automatic GEO Signatures Mouse
Set type: genes differentially expressed between conditions of a GEO RNA-seq study

Up-regulated or higher (250):
3110009E18Rik, Aacs, Abhd8, Acp6, Acvr1, Adcy6, Adgrg3, Agap2, Akap12, Angpt1, Ap1ar, Apex1, Apex2, App, Arhgap10, Armc7, Art4, Asb13, Atg16l2, Atp1b1, Bcl9l, Bok, Brix1, Ca13, Ca2,
Ca3, Cacna1h, Cacnb1, Cactin, Calr, Carhsp1, Carmil2, Carnmt1, Casp8, Ccdc125, Ccdc86, Ccnh, Cd55, Cdhr2, Cdr2, Cenps, Cherp, Clec4f, Cnn2, Col27a1, Cplx2, Cpm, Creld2, Cyp51, D630045J12Rik,
Dcaf11, Dgka, Dhcr7, Dhfr, Dnaja1, Dntt, Dph2, Drc7, Dtnb, E2f6, Elapor2, Elovl6, Elp1, Enpep, Enthd1, Epb41l4b, Ergic2, Ext1, Fam78b, Fasn, Fdft1, Fig4, Filip1, Ftsj3, Rufy3,
Fyn, Galnt14, Gde1, Git1, Gkap1, Gm15542, Gnl3, Gpatch11, Gpr65, Gps1, Grap2, Grb7, Grip2, Grwd1, H2-Q7, Hacd1, Hes5, Hexd, Hint2, Hip1r, Hirip3, Hmgcr, Hmgcs1, Hmgn3, Hnf1b,
Hnrnpd, Hnrnph1, Hs3st2, Hsp90b1, Hspa5, Hsph1, Idi1, Igf1, Ighv14-2, Ikzf3, Inppl1, Insig1, Insm1, Ipo13, Irak3, Itih5, Itln1, Klhdc2, Lamb3, Lck, Ldlr, Leprotl1, Lrp10, Lrpprc, Lrrc42,
Lss, Mageh1, Map3k4, Mboat1, Med7, Megf10, Mgll, Mims2, Mns1, Mprip, Mpzl2, Mrpl41, Msmo1, Myo1c, Nanos1, Nat10, Nbn, Ndufaf2, Nlrc3, Nolc1, Nop58, Nsdhl, Nt5c2, Id3, Orc1,
P2rx5, Patz1, Pcdh11x, Pcgf5, Pde2a, Pgcka1, Pik3r4, Plb1, Plcg1, Plscr1, Pnp, Pole3, Polr1b, Pop1, Ppid, Prdm8, Prkcb, Prmt5, Ptk2b, Rai1, Rasal3, Rcbtb2, Rd3l, Rdh10, Rfc3,
Rgs2, Rgs8, Rnf157, Rpia, Rragd, Rrp12, Sc5d, Scap, Sclt1, Scn4b, Serf1, Sesn1, Sgip1, Shfl, Shmt1, Sipa1, Slain1, Slamf6, Slc22a15, Slc25a1, Slfn2, Smap2, Smim24, Smyd5, Acat2,
Spinkl, Spo11, Spry1, Sqle, Srbd1, Srfbp1, Srsf2, Srsf4, Srsf7, Ssh3, St3gal3, Stat4, Stau2, Sumo2, Syndig1l, Taf12, Tbxa2r, Tex30, Thoc3, Thsd1, Tjap1, Tmc6, Tmem121, Tmlhe, Tnfrsf26,
Tnfsf11, Tnk2, Tomm34, Tpst1, Trem1, Trio, Trmt61a, Trp53, Tspan13, Tsr2, Ttc3, Tubb4b, Uhrf2, Umod, Umps, Usp7, Vegfc, Vipr2, Wdhd1, Xk, Zdhhc2, Zfp358, Zfp386, Zfp69, Zfp773

Down-regulated or lower (250):
1810055G02Rik, 2810025M15Rik, Abca6, Abcc1, AC168977.1, Acvrl1, Adam19, Adgra2, Adrb2, Ahnak, Akr1c12, Aldh1b1, Aldh2, Angel1, Arhgef10l, Arl4c, Armcx6, Arrb1, Asb2, Ass1, Atf3, Atf5, Atf6, Atxn7l1, Axl,
B3gnt8, B4galt4, Bahcc1, Batf3, Bcar3, Bend4, Bfsp2, Blk, Btla, C1qtnf6, Cand2, Capn5, Card11, Cbr3, Ccl4, Ccnd1, Cd44, Cd74, Cd82, Cdsn, Ceacam2, Cebpb, Cenpv, Cep162, Cercam,
Cfp, Chst11, Chst12, Cish, Cited1, Ckb, Clec7a, Cln6, Cnot12, Cnr2, Col11a1, Cox4i2, Cox6a2, Crhbp, Crxos, Ctbp2, Cth, Ctsh, Cyth4, Ddx3y, Dhrs7, Dmpk, Dmwd, Dnaaf2, Dock5,
Dusp5, Evi2a, Fcgr1, Fcgr2b, Fcrl1, Fgf11, Fhip1a, Fsd2, Fzd9, Gadd45b, Galns, Ggh, Ggta1, Gm20458, Gm37317, Gm42674, Gm9245, Gmpr, Gpr141, Gpr146, Grb10, H2-Aa, H2-Ab1, H2-Eb1, Hbb-bh1,
Hck, Hip1, Hk1, Ifitm1, Ifngr1, Il10ra, Il4ra, Il6ra, Il9r, Inpp4b, Iqsec1, Irgc, Itgad, Itgb3, Jag2, Kdm5d, Kif21b, Klhdc1, Kmo, Krt18, Lacc1, Ldlrap1, Lgmn, Lifr, Lin28b,
Lmna, Lmo1, Lmo2, Lrp1, Lrp5, Lrrc25, Lrrc27, Lrrc32, Ltbp2, Ly86, Macrod2, Man2b2, Marchf1, Mkrn1, Mkrn2, Mmp9, Mospd3, Mpeg1, Psap, Myadm, Myh6, Myl4, Ncf1, Neo1, Nfil3,
Niban1, Nkd1, Nmnat2, Nol4l, Nsg2, Nxph4, Odaph, Olfm1, Or51ab3, Otub2, P2rx3, P2ry14, P4ha1, Pacs2, Padi2, Pcolce2, Pdgfa, Pdzd4, Pdzrn3, Pfkm, Phactr1, Plaur, Pld4, Pls3, Pltp,
Ppl, Prag1, Pros1, Prx, Ptgir, Pycr1, Rab3il1, Rap1gap2, Rflnb, Rhoq, Rhox5, Rassf4, Robo3, Rps6ka2, Rsph1, Rtn1, S100a4, Samhd1, Sdc4, Sema7a, Septin9, Serpinb1a, Sh2d1b1, Sh2d3c, Shank1,
Shroom3, Sik1, Sirpa, Ski, Sla2, Slc11a1, Slc27a2, Slc38a7, Slc7a3, Snx29, Soat2, Socs2, Socs3, Sord, Sp140l2, Specc1, Speer1n, Stc1, Stc2, Stom, Tbc1d31, Tbkbp1, Tenm3, Tgfbi, Tiam2,
Tjp2, Tle2, Tle5, Tlx2, Tmem108, Tmem176a, Tmem176b, Tnf, Tnfaip2, Trim66, Trpv2, Tspan14, Ttc39c, Tusc1, Ublcp1, Ugt1a7c, Usp43, Uty, Vat1, Vim, Vldlr, Wnt6, Zcwpw1, Zfp760, Zfp979

Gene set: Phf6 B-Cell Identity Lymphoblastic GSE77456 1
Study: GSE77456
